Organism: Homo sapiens
Source: Harmonizome dataset LINCS L1000 CMAP Signatures of Differentially Expressed Genes for Small Molecules
Set type: small molecule perturbation
Association: gene-small molecule associations by differential expression of gene following small molecule perturbation
Measurement: gene expression by L1000 assay

Increased expression (17):
- AHNAK2 (AHNAK nucleoprotein 2)
- APOA2 (apolipoprotein A2)
- BIK (BCL2 interacting killer)
- CD24 (CD24 molecule)
- CES1 (carboxylesterase 1)
- CHI3L1 (chitinase 3 like 1)
- COL6A3 (collagen type VI alpha 3 chain)
- EPHX1 (epoxide hydrolase 1)
- FGB (fibrinogen beta chain)
- H1-2 (H1.2 linker histone, cluster member)
- JUN (Jun proto-oncogene, AP-1 transcription factor subunit)
- KCTD12 (potassium channel tetramerization domain containing 12)
- LCN2 (lipocalin 2)
- PEG3 (paternally expressed 3)
- SERPINA1 (serpin family A member 1)
- SERPINB1 (serpin family B member 1)
- SERPINF1 (serpin family F member 1)

Decreased expression (21):
- 1060P11.3
- ARAP2 (ArfGAP with RhoGAP domain, ankyrin repeat and PH domain 2)
- CA2 (carbonic anhydrase 2)
- CLEC2B (C-type lectin domain family 2 member B)
- HBB (hemoglobin subunit beta)
- HBD (hemoglobin subunit delta)
- HEY1 (hes related family bHLH transcription factor with YRPW motif 1)
- HLA-DRA (major histocompatibility complex, class II, DR alpha)
- IGFBP3 (insulin like growth factor binding protein 3)
- LGALS3BP (galectin 3 binding protein)
- LOX (lysyl oxidase)
- NEFH (neurofilament heavy chain)
- NME4 (NME/NM23 nucleoside diphosphate kinase 4)
- PLIN2 (perilipin 2)
- PLOD2 (procollagen-lysine,2-oxoglutarate 5-dioxygenase 2)
- RCN1 (reticulocalbin 1)
- SNTB1 (syntrophin beta 1)
- SPOCK1 (SPARC (osteonectin), cwcv and kazal like domains proteoglycan 1)
- TGFBR2 (transforming growth factor beta receptor 2)
- TIMM9 (translocase of inner mitochondrial membrane 9)
- TXNDC9 (thioredoxin domain containing 9)

Set: BRD-K16940042_-666_A375_6.0_h_10.0_um
